Organism: Homo sapiens
Source: Harmonizome dataset DeepCoverMOA Drug Mechanisms of Action
Set type: drug perturbation
Association: gene-small molecule associations by differential expression of gene following small molecule perturbation
Measurement: protein expression by mass spectrometry

High expression (100):
VAV1 TTLL4 USP6NL ZKSCAN1 NEK4 MYT1 ADPRH MTUS2 MARCHF7 VPS52 KMT2B PIP ARNT ZNF174 RASSF8 UEVLD PDP2 MAGEA2 RAPGEF2 SLC67A1 PDE4DIP SEC14L4 MTG1 MGAT4B ABCB8
CBFA2T2 RTL8C TMEM94 ACTBL2 SLC49A4 TBC1D22B GPBP1L1 ADAT2 ANKRD10 SMARCA2 MT-CO1 ADGRL1 CNTROB TRNP1 AREL1 UBR7 RGPD2 SYNE3 ZNF92 ACTR3B SPOP BTN2A1 C5orf24 MOSPD1 RNF26
ANK3 TPCN1 TP53I11 SH3D19 ZNF124 HLA-A B3GLCT ZSCAN21 CCNE1 BRCA1 ITPRIPL1 LMTK2 FHIP2B PRPF40B TRAF4 E2F3 PRR5 DCLRE1B MANEA MKX ABLIM1 ITPKA AGFG2 CREG1 MAP3K11
TNXB GALNS DCUN1D3 PPHLN1 CCDC71 AGAP2 RXYLT1 KAT14 ZNF777 AP1S2 MATR3 SLC30A5 TCTN2 MOCS1 SMG6 TPRG1L TNFRSF6B RFX7 ZNF655 HPCAL4 SLC35E1 PROSER1 AMOTL2 ABAT AXL

Low expression (100):
- TUBB4A (tubulin beta 4A class IVa)
- PPP1R2B (PPP1R2 family member B)
- SLC2A13 (solute carrier family 2 member 13)
- OTUD5 (OTU deubiquitinase 5)
- DUS4L (dihydrouridine synthase 4 like)
- METTL18 (methyltransferase 18, RPL3 N3(tau)-histidine)
- MXRA7 (matrix remodeling associated 7)
- ATF3 (activating transcription factor 3)
- MAPK9 (mitogen-activated protein kinase 9)
- ZNF280B (zinc finger protein 280B)
- CEP72 (centrosomal protein 72)
- MRPL33 (mitochondrial ribosomal protein L33)
- PUS3 (pseudouridine synthase 3)
- ANKS6 (ankyrin repeat and sterile alpha motif domain containing 6)
- POMT2 (protein O-mannosyltransferase 2)
- CHD6 (chromodomain helicase DNA binding protein 6)
- TNFSF9 (TNF superfamily member 9)
- LAGE3 (L antigen family member 3)
- FN1 (fibronectin 1)
- MNX1 (motor neuron and pancreas homeobox 1)
- DOLK (dolichol kinase)
- ZNF749 (zinc finger protein 749)
- FGD1 (FYVE, RhoGEF and PH domain containing 1)
- SERAC1 (serine active site containing 1)
- RNF34 (ring finger protein 34)
- FSTL1 (follistatin like 1)
- MRFAP1 (Morf4 family associated protein 1)
- COA6 (cytochrome c oxidase assembly factor 6)
- CTSH (cathepsin H)
- KLHL42 (kelch like family member 42)
- CDK2AP1 (cyclin dependent kinase 2 associated protein 1)
- DHRS7B (dehydrogenase/reductase 7B)
- CCDC158 (coiled-coil domain containing 158)
- KIRREL1 (kirre like nephrin family adhesion molecule 1)
- MDM2 (MDM2 proto-oncogene)
- DEPDC1B (DEP domain containing 1B)
- NENF (neudesin neurotrophic factor)
- TRAF3 (TNF receptor associated factor 3)
- HINT2 (histidine triad nucleotide binding protein 2)
- SEMG2 (semenogelin 2)
- IQGAP2 (IQ motif containing GTPase activating protein 2)
- MBP (myelin basic protein)
- ZNF623 (zinc finger protein 623)
- ZNF483 (zinc finger protein 483)
- SLC25A21 (solute carrier family 25 member 21)
- TIMM8A (translocase of inner mitochondrial membrane 8A)
- LAMA5 (laminin subunit alpha 5)
- HSD17B8 (hydroxysteroid 17-beta dehydrogenase 8)
- SLC19A2 (solute carrier family 19 member 2)
- MSX1 (msh homeobox 1)
- SARDH (sarcosine dehydrogenase)
- MTERF4 (mitochondrial transcription termination factor 4)
- PPT2 (palmitoyl-protein thioesterase 2)
- MED30 (mediator complex subunit 30)
- PRMT6 (protein arginine methyltransferase 6)
- RIOX1 (ribosomal oxygenase 1)
- PLA2G6 (phospholipase A2 group VI)
- LPIN1 (lipin 1)
- MED29 (mediator complex subunit 29)
- HIPK2 (homeodomain interacting protein kinase 2)
- LRRC45 (leucine rich repeat containing 45)
- RGS12 (regulator of G protein signaling 12)
- ADAM22 (ADAM metallopeptidase domain 22)
- DKK1 (dickkopf Wnt signaling pathway inhibitor 1)
- COMTD1 (catechol-O-methyltransferase domain containing 1)
- DNAH6 (dynein axonemal heavy chain 6)
- PDE6D (phosphodiesterase 6D)
- WDCP (WD repeat and coiled coil containing)
- HDAC7 (histone deacetylase 7)
- ZDHHC18 (zDHHC palmitoyltransferase 18)
- TOB2 (transducer of ERBB2, 2)
- KIAA1217 (KIAA1217)
- CSNK1G3 (casein kinase 1 gamma 3)
- NAAA (N-acylethanolamine acid amidase)
- TCF7 (transcription factor 7)
- GID4 (GID complex subunit 4 homolog)
- HGFAC (HGF activator)
- MAN2C1 (mannosidase alpha class 2C member 1)
- MSANTD2 (Myb/SANT DNA binding domain containing 2)
- ERH (ERH mRNA splicing and mitosis factor)
- KCTD6 (potassium channel tetramerization domain containing 6)
- CLCN3 (Cl-/H+ antiporter 3)
- SIMC1 (SUMO interacting motifs containing 1)
- SNX13 (sorting nexin 13)
- GEMIN8 (gem nuclear organelle associated protein 8)
- ALG3 (ALG3 alpha-1,3- mannosyltransferase)
- NEB (nebulin)
- EYS (EGF-like photoreceptor maintenance factor)
- BLTP1 (bridge-like lipid transfer protein family member 1)
- LYST (lysosomal trafficking regulator)
- SORT1 (sortilin 1)
- DNAH9 (dynein axonemal heavy chain 9)
- BCL9 (BCL9 transcription coactivator)
- ARHGAP44 (Rho GTPase activating protein 44)
- HYCC1 (hyccin PI4KA lipid kinase complex subunit 1)
- FOXJ3 (forkhead box J3)
- MIEF1 (mitochondrial elongation factor 1)
- PAFAH1B2 (platelet activating factor acetylhydrolase 1b catalytic subunit 2)
- RNF41 (ring finger protein 41)
- KIAA1586 (KIAA1586)

Gene set: Avosentan
Link: https://pubchem.ncbi.nlm.nih.gov/compound/9912992
